Organism: Homo sapiens
Source: Enrichr library LINCS L1000 Chem Pert
Set type: genes differentially expressed after treatment with a drug or compound
Resource: https://clue.io/

Up-regulated or higher (123):
AAK1 ACO2 ADAM10 ADCYAP1 ADGRB1 ADH5 AKAP13 ALDOB AMT AMZ2 ANKRD12 ANXA2P1 ANXA2P2 AOX1 AP1M2 AP2S1 APEH ARID4B ASB4 ASPN ASRGL1 ATG9A ATP6V0C BACE1 BCL2L14
BORCS6 BSPRY C11ORF48 C11orf71 C2CD5 C5 C6orf62 CABP5 CAPN10 CAPZA2 CCDC59 CCL25 CD4 CD40 CDH3 CDHR1 CDK16 CENPN CEP68 CFH CLU CNOT8 COL4A1 CRB1 CREB3L1
CRTC3 CRY2 CYP2J2 DBH DICER1 DNAH9 DNTTIP2 DPF2 EIF4B ELL EML4 EP300 EPOR ERLIN1 ETF1 FAM149B1 FBXL12 FOXRED2 GNAQ GRID2 GRIK1 GYS1 HDC HEY1 HNF4G
HNRNPH2 HOMER2 HSP90B1 HSPA13 HSPH1 IFI44L IFNA2 IGHM IL16 ITGA6 KCNK7 LOXL1 MBNL1 MELK MIA2 MNAT1 MPC2 MVB12B NOP16 NREP PCDH7 PHGDH PKP3 PLXNA1 PRCP
PTK2B PTMA RBPMS REX1BD SH3BP5 SLC27A3 SLC30A10 SOD2 SOX11 SPINK2 SPPL2B STX1A SYNGR3 TBC1D9B TEX41 TRIM13 UBE2C UBQLN2 ZNF586 ZSCAN5A ZSWIM1 ZWILCH ZWINT

Down-regulated or lower (70):
- COPB2 (coat protein complex I subunit beta 2)
- ARHGEF17 (Rho guanine nucleotide exchange factor 17)
- FOXG1 (forkhead box G1)
- NOS2 (nitric oxide synthase 2)
- NOX4 (NADPH oxidase 4)
- COPS8 (COP9 signalosome subunit 8)
- MAGI1 (membrane associated guanylate kinase, WW and PDZ domain containing 1)
- MSH6 (mutS homolog 6)
- CALU (calumenin)
- B4GALT7 (beta-1,4-galactosyltransferase 7)
- ANXA2P3 (annexin A2 pseudogene 3)
- CHRNG (cholinergic receptor nicotinic gamma subunit)
- DNAJC9 (DnaJ heat shock protein family (Hsp40) member C9)
- ASF1A (anti-silencing function 1A histone chaperone)
- ACOX1 (acyl-CoA oxidase 1)
- GRB10 (growth factor receptor bound protein 10)
- HPCAL4 (hippocalcin like 4)
- PHKA1 (phosphorylase kinase regulatory subunit alpha 1)
- ADRB3 (adrenoceptor beta 3)
- MYDGF (myeloid derived growth factor)
- CSTF1 (cleavage stimulation factor subunit 1)
- EGFR (epidermal growth factor receptor)
- RASGRP2 (RAS guanyl releasing protein 2)
- PPP2R5B (protein phosphatase 2 regulatory subunit B'beta)
- EPB41L4B (erythrocyte membrane protein band 4.1 like 4B)
- SLF2 (SMC5/6 complex localization factor 2)
- RAB4A (RAB4A, member RAS oncogene family)
- DSP (desmoplakin)
- HTR3A (5-hydroxytryptamine receptor 3A)
- TLR4 (toll like receptor 4)
- APOE (apolipoprotein E)
- DTNB (dystrobrevin beta)
- RABEPK (Rab9 effector protein with kelch motifs)
- TOX (thymocyte selection associated high mobility group box)
- ASAP2 (ArfGAP with SH3 domain, ankyrin repeat and PH domain 2)
- DAXX (death domain associated protein)
- ELK4 (ETS transcription factor ELK4)
- CSNK1G3 (casein kinase 1 gamma 3)
- EYA2 (EYA transcriptional coactivator and phosphatase 2)
- DOCK6 (dedicator of cytokinesis 6)
- USP22 (ubiquitin specific peptidase 22)
- ACTL7A (actin like 7A)
- TIMELESS (timeless circadian regulator)
- NTRK2 (neurotrophic receptor tyrosine kinase 2)
- ADAR (adenosine deaminase RNA specific)
- ATXN2L (ataxin 2 like)
- FFAR2 (free fatty acid receptor 2)
- DOK4 (docking protein 4)
- COPS7B (COP9 signalosome subunit 7B)
- PRUNE1 (prune exopolyphosphatase 1)
- ANO10 (anoctamin 10)
- ANK2 (ankyrin 2)
- ACAA2 (acetyl-CoA acyltransferase 2)
- CADM4 (cell adhesion molecule 4)
- CCZ1 (CCZ1 vacuolar protein trafficking and biogenesis associated)
- DLEC1 (DLEC1 cilia and flagella associated protein)
- DCAF11 (DDB1 and CUL4 associated factor 11)
- TOR1AIP1 (torsin 1A interacting protein 1)
- GLRA2 (glycine receptor alpha 2)
- CDC16 (cell division cycle 16)
- CASP2 (caspase 2)
- KCNA3 (potassium voltage-gated channel subfamily A member 3)
- DRAP1 (DR1 associated protein 1)
- KBTBD11 (kelch repeat and BTB domain containing 11)
- AGK (acylglycerol kinase)
- KLHL20 (kelch like family member 20)
- CPNE3 (copine 3)
- PSMG1 (proteasome assembly chaperone 1)
- ADO (2-aminoethanethiol dioxygenase)
- ALDH3A2 (aldehyde dehydrogenase 3 family member A2)

Gene list: CPC006 A673 6H-mln2238-10.0
